# CPC007 HT29 24H-ncgc00183216-01-10.0

Organism: Homo sapiens
Source: Enrichr library LINCS L1000 Chem Pert
Set type: genes differentially expressed after treatment with a drug or compound
Resource: https://clue.io/

Up-regulated or higher (32):
TMEM97, KCNA2, HUS1, KIAA0509, CDKN1B, COPS8, KIF15, NPM1, DNAJB2, PRAMEF11, MAPRE3, TCF12, ADARB1, TAF4, ZNF83, ZNF821, LMX1B, API5, LTBP4, NRXN2, ACAA2, GJB3, APOE, NRG1, HUNK,
KLHL26, STK38, MARS1, IGFBP1, TBC1D1, CNOT3, KCNK5

Down-regulated or lower (19):
- ALDH3B1 (aldehyde dehydrogenase 3 family member B1)
- DDR1 (discoidin domain receptor tyrosine kinase 1)
- PHGDH (phosphoglycerate dehydrogenase)
- EPB41L1 (erythrocyte membrane protein band 4.1 like 1)
- TNFRSF4 (TNF receptor superfamily member 4)
- CBLB (Cbl proto-oncogene B)
- BABAM2 (BRISC and BRCA1 A complex member 2)
- ARMH3 (armadillo like helical domain containing 3)
- ABCA5 (ATP binding cassette subfamily A member 5)
- CYP2A7 (cytochrome P450 family 2 subfamily A member 7)
- REX1BD (required for excision 1-B domain containing)
- CCND3 (cyclin D3)
- GLP1R (glucagon like peptide 1 receptor)
- TWF2 (twinfilin actin binding protein 2)
- HLA-DOA (major histocompatibility complex, class II, DO alpha)
- DLK2 (delta like non-canonical Notch ligand 2)
- C19orf53 (chromosome 19 open reading frame 53)
- FZD1 (frizzled class receptor 1)
- KIAA0753 (KIAA0753)
